Myd88 KO mouse GSE22873 sample 1126
Mus musculus, Enrichr library Gene Perturbations from GEO

Study: GSE22873
Set type: genes differentially expressed after knockdown, knockout, mutation or overexpression of the named gene
Resource: http://www.ncbi.nlm.nih.gov/geo/

Up-regulated or higher (407):
Jade2, Gm8615, Slc16a7, Ulk1, Abcc9, Cnp, 5530402H23Rik, Rgs2, Inppl1, Sts, Zfp36l2, Inf2, Ramp2, Glt28d2, Etnppl, Zmiz2, Chtf8, Snhg3, Zcchc24, Znf41-ps, Ankrd50, Ifit3, Il33, Ints4, 4633401B06Rik,
Tmem51, Fn1, Irs2, Marveld2, Dtx3l, Dusp4, Rec114, Apoa4, Sparcl1, Cadm4, C2cd2l, Ciz1, Rps6ka1, Gnpda1, Dennd2b, Sh2d4a, Plec, Slc16a2, AI661453, Foxq1, Slc25a45, Syde2, Slc18b1, Net1, Sp1,
Mid1ip1, Obp2a, Nfe2l1, Ephb4, Ces2g, AI842136, Fnip2, Arhgef37, Gm17753, Sytl1, Irf7, Ier2, Shfl, Khsrp, Il10, Tbc1d10b, Bmyc, Zfp384, Chsy1, Ppbp, Sipa1l3, Sap130, 2700079J08Rik, Cnot12, Rnu7,
Ar, Pxylp1, Bcar1, Celsr1, Dpy19l3, Akap8, Septin9, Arsa, Sdr9c7, D630039A03Rik, Hnrnpul2, Jchain, Tgfbrap1, E030016H06Rik, Phf1, Rtn4rl1, Igh-VJ558, Tap2, Sema4a, Fzd5, Ppp1r13b, Mn1, Col6a1, Myadm, Xpc,
Hes1, Cadps2, Adss1, Elmod3, Zfp991, Islr, Atosa, Esco2, Hapln4, Dact1, Rnf31, Lad1, Myc, Enpp1, 6430706D22Rik, Sertad2, Fos, Atg9a, Ptpn3, Irs1, Glg1, Pgpep1, Fgd5, F3, Mfhas1,
Fabp7, Serpine2, Dclk3, Hilpda, Hyal2, Tnfaip8l1, Egln3, Dhdh, 6230424C14Rik, Gdf10, Gm3579, Myo18a, Lrrc58, Bambi, Fam124a, Ppl, Usp18, Phlda1, 2210419D22Rik, Chd3, Zfp362, Fmnl2, Pcdh1, Ripply3, Neurl4,
Pth1r, Ube3b, Cd14, Smap2, Adcy6, Tab3, Rbm47, Kcnt2, Map2k6, Gulp1, Fam20c, Mapre3, Wdr81, Ndrg3, Otud1, Snhg14, Rspry1, Myrf, Gm14057, Creb3l2, Nr4a1, Vat1, Plxnd1, Rnf186, Tspyl4,
Dnase1l1, Nherf2, Anpep, Spns2, H1f0, Zfp979, Epop, Flnb, Gng11, Ethe1, Slc43a3, Nbeal1, Zcchc14, Tex261, Atxn2, Lrp4, 2010106E10Rik, Nr0b2, Pcnx3, Slc45a3, Pgrmc2, Shroom1, Ssh2, Gab1, Parp3,
Cygb, Zfyve26, Slc12a7, Pafah1b3, Anp32a, Cyp46a1, Prox1, Ppara, Tmem41a, Zfp36l1, Lgals4, Arhgdia, Vwf, Oxsr1, Zbtb16, Tspan14, Rtkn, AI464131, Zbtb22, Anxa11, Zfpm1, Tacc2, Trim56, Cyp26b1, Ly6a,
Homer1, Map3k4, Ttc23, Ccnf, Icmt, Cyp2b9, Pex26, 9430098F02Rik, Igkv6-23, Tbc1d13, Rmnd5b, Ube2d1, Fndc3b, Fasn, Fbxl14, Cebpa, Itga9, Btg2, Dapk2, Hlf, Lgr5, Pik3cb, G0s2, Rgs1, Rhbdl1,
NAT6, Fbf1, Proca1, Khdrbs3, D18ERTD232E, Raet1a, Sec22c, Cidea, Sowahb, Slc44a3, Crim1, Wfdc2, Cep170b, Mvp, Nags, Mustn1, Inpp5b, Cdc42ep1, Plet1os, Nlrx1, Mela, Olfml1, Cytip, Hs6st1, LOC100504128,
Gpc1, Stk24, Cidec, Sp2, Ifi27, Sidt2, Emc1, Cdc42bpb, Jup, Arid1a, Card10, Rassf5, Rrm2, Rgs16, Pkd2, Smad6, Anks4b, Fbxo32, Mtnr1a, Plekhb1, Atf3, Trrap, Ppm1g, Egr1, Lipg,
Znfx1, Ifit1, Bhlhe40, Osgin1, Tedc2, Plxnb2, Unc13b, Trim32, Kdm2b, S1pr5, Il6ra, Enc1, Arhgap35, Mast3, Mpst, Pum1, Atp23, Irf2bp2, Efemp1, Als2cl, Gnai1, Arrdc3, Triobp, Brwd3, Lrig1,
Ppfibp2, Hectd1, Saa3, Cxxc5, Mertk, Zfyve9, Nfic, Ift70b, LOC100504120, Irf2bp1, Cox7a1, Smoc1, Crygn, Csk, Fat1, Hivep1, Tbc1d2b, Susd4, Rhou, 2310022B05Rik, Zfyve1, Slco1a4, Hdac6, Cc2d1a, Wnk4,
Zkscan3, Stx16, Pfkm, Usp2, Igkv8-30, Krt10, Nucb2, Eppk1, Setd1b, Prss8, Polr3a, Itfg2, Csprs, Fosb, Sbk1, Bik, Crybg3, Rabep2, AW046287, Eeig1, Pecam1, Lgalsl, Rpp40, Rusc2, Mier3,
Tex12, Stat6, Ncoa6, Zfp524, Nhsl3, Zc3h18, Col27a1, Prxl2b, Postn, Ago1, Itgb5, Prkch, 4931408D14Rik, Hpse, Daxx, Il1b, Vwce, Cog6, Gimap9, Zfp395, Pllp, Vegfb, Fam98b, Mtmr4, Lzts3,
Tnrc6b, Pacsin3, Fnbp1l, Med13l, Sorbs3, Itih5, Tkfc

Down-regulated or lower (192):
Gm5643, Ccl2, Mvk, Saa2, 9030619P08Rik, Apold1, Depp1, Zfp758, Ddit4, Cd74, Grem2, BC024137, Lars2, 4833411C07Rik, Hsd17b7, H2-Eb1, Dio1, Slc25a33, Rsrp1, Nrep, Snip1, Icam1, Gbp2b, Tcp11l2, Ugt2b37,
Gar1, Slc46a3, Tff3, Sesn1, Sult5a1, Lyz1, Cyp2b10, Ppp1r15a, Rnd1, H2-Ab1, Akr1b7, Nopchap1, Moxd1, Fpr2, Phaf1, Nabp1, Abtb2, Insig2, Slc10a2, Pilra, Gabpb1, Crem, Rhbg, Gm12185, Nfkbia,
Rhod, Cnmd, H2-Aa, Zbed4, Pmvk, Clec2h, Fbn2, Zfp866, Irf8, Tnip1, Ctla2b, Rnd3, Pirb, Morc3, 2010315B03Rik, Serpinb1a, Rbp1, Erdr1x, Lyz2, Nipal1, Zfp119a, Fam25a, Bbs4, Afg2b, Esr1,
Mpzl3, Atf4, Tceal8, Reps1, Csrp3, Insc, LOC102635020, S100a8, Idi1, Nob1, Zscan21, Ppargc1a, Cxcl13, Aptx, Cyp51, Cxcl1, Mak16, Cd207, As3mt, Neat1, Morn2, Slfn2, Setdb2, Cep43, Fam169b,
Arl5b, Eif1a, Trnt1, Adgre1, Rhox2a, C9orf72, Slc22a7, AI195470, Dct, Ear12, Akap12, Tsr1, Cwc22, Ccng2, 9630013D21Rik, Ctu1, Hck, Slc23a2, Tex30, Dynlt2b, 9530006C21Rik, Marco, H2-T13, Gja1, Tm6sf1,
Snai2, H2ac23, Clec4a2, Slpi, Clp1, Rbbp8, Sertad1, Cyp39a1, Cav1, Nop56, Hmox1, Tmt1a3, Zfp623, Thoc3, Ccdc117, Siah2, BC027231, Dleu2, Mvd, Blm, Hspa2, Pprc1, Med20, Xlr3b, Pdk4,
Vsig4, Acsl3, Nop58, Tdg, Npm3-ps1, Cyb5d1, Slc39a4, Apobec1, Ccne2, AI607873, Fgl1, Prmt1, Cyp7a1, Setd4, Limd1, Phf11d, Zfp963, Gnl3, B4galt7, Xlr4c, Tnfrsf12a, Serpina3g, Omd, Sqle, Serpina4-ps1,
4921524J17Rik, Ackr3, Pstpip2, Cxcl10, Ppan, Zfp955b, Wfdc17, Zbtb11, Slamf9, Cxcl2, Map3k8, Myd88, Adamdec1, Chchd2l2, Clk1, S100a9, Pradc1
